Vidarabine
Homo sapiens, Enrichr library LINCS L1000 Chem Pert Consensus Sigs

Set type: genes differentially expressed after treatment with a drug or compound
Resource: https://maayanlab.cloud/sigcom-lincs/#/Download

Up-regulated or higher (245):
FGL1, TSPAN4, PLAT, CMC2, THBS1, PTGS2, HMOX1, CXCL11, IGF1, DCK, ID1, PLXNC1, SOSTDC1, CXCL10, POLR2L, MELK, NR2F2, MMP1, RRM2, MT1X, RELN, MT1F, FLCN, PDLIM2, STUB1,
CD34, RGS5, TMEM230, UBE2E3, DNAJC9, ISOC1, MT1H, MYLK, IFI44L, DCTPP1, ATM, CALD1, CCND2, DUSP2, DLD, CD69, SPARCL1, A2M, HACD2, CDCA4, NR2F1, FABP5, NDUFB2, CCL21, SST,
NDUFAB1, TAGLN, MRPS16, INPP4B, MTMR11, SELENOP, HAT1, GBP1, MDH1, IKBKE, BST2, ADAM8, HLF, PRKAR2B, STK10, BAD, SFRP1, TMEM106C, SAMSN1, MAFB, LXN, FSTL1, MT1HL1, PTTG1, GCH1,
RNF167, SOCS2, RPS5, SRPX, MFAP5, SLBP, F2R, SMPDL3A, POSTN, COMMD10, MT2A, DSP, SPON1, WWTR1, ASB13, PCNA, TNFAIP3, NAB1, COQ8A, FAP, GPX3, SOX10, GNG11, KLF9, DHRS9,
UBE2D1, LGR4, IL2RB, SLC25A12, COG7, CXCL12, F2RL1, PVALB, SDF2L1, GINS1, CKS1B, ID3, ICOS, IQGAP2, ZWINT, TIMP3, SGCE, POLR3K, PHLDA1, RGS1, GZMK, VTCN1, MUC16, FBN2, FBLN5,
TLR4, LAMB1, CD52, LGALS2, ADAMDEC1, ALG5, SIRPG, FXYD3, HOPX, COMMD8, BBOX1, LSM8, PDGFRA, GPR137B, CBFB, CLEC7A, POLE2, MX2, IL17RB, MGP, COL4A3, LAP3, ZNF160, ATP8B1, RASGRP1,
HSPA14, CXCL13, TFPI2, TGFBR2, ITK, MAMLD1, GZMA, MCM2, TYMS, CDK1, KLRB1, CP, TMEM50B, ARHGEF40, SPARC, CD48, FYB1, TNFRSF25, S100P, KRT5, MYH10, DDX60, PHACTR2, RAB5IF, OSBPL1A,
ADD3, ADH1B, GMFG, MT1G, CXCL9, THBS2, KRT8, NPIPB3, PUDP, CLEC2B, NXT1, CSRP2, NQO1, FEN1, RPA3, ZNF185, C3, TRAF5, ACTN1, PCK1, KLF10, NFIB, GAS1, MRPS11, IFI27,
MGST2, BTG3, ISLR, ID4, CD59, IFITM1, GINS2, MT1E, CLU, N4BP2L2, KCTD12, VNN2, PLAAT4, ADGRL4, KCNE4, MSRB2, PCLAF, UQCRH, PHTF2, TASOR2, CBR3, KRT81, C7, PRDX4, SGK1,
POU2AF1, NPTX1, NDRG2, CXCL14, GOLT1B, DSCC1, CCNE2, FAM107A, SIVA1, ORC6, GTPBP8, CCL19, PFKL, PPIF, CREB1, LSM6, MZT2A, LAMA3, TBC1D4, KRT19

Down-regulated or lower (241):
IRS1, GATA2, SPINT2, PRUNE2, PPL, CUX2, ACSL1, TBC1D1, RELB, DEPTOR, PENK, AQP3, PTBP2, TGFBI, TMSB15A, HMGCS1, SHB, PLD3, RPS4Y1, HMG20B, CHN2, RGS3, TLE5, CEBPB, NELL2,
RIMS3, EPS8, EEIG1, SMYD3, ARPP19, TIMP1, SPOP, POLG2, PPP3CA, DAZAP1, ST18, MKRN1, GREB1, KAT7, AMDHD2, NEFH, IPO13, RAB6A, SRC, PSAT1, CHST2, MARK4, CHRNA3, DUSP5, HPGD,
ZNF268, CD40, HSD11B1, HK2, ABCC3, B4GALT3, KDM3A, DAXX, AFF1, CX3CR1, ISL1, FADS1, KDM7A, FAM13A, XPO7, NLGN4X, ALDH2, CSGALNACT1, CTSZ, TLK2, GALNT7, PAPSS1, S100A7, CLIC3, CLEC5A,
EIF2AK1, MKNK1, CTNNA2, TPD52L1, TMEM158, GATAD2A, CHST11, ZBTB18, TENT5A, APBB2, MDFIC, TIMM22, PRKDC, CAPG, TSC22D2, PRPF4, STAC, CCDC92, LAMP3, CUEDC1, OLFML3, COCH, GNAI1, CLGN, JUND,
DLX5, ENO2, MAP1A, CADM1, WASF1, PPARG, ADCY9, ATP5PD, POPDC3, PBX3, TGFA, CAPNS1, MED13, BIK, ALOX5, RPS6KA2, DPP4, STEAP3, TPSB2, S100A8, OLFML2B, SLC18A2, STAR, ECPAS, TUBB2B,
P2RX1, ARFGEF1, TRIB2, R3HDM2, CIRBP, EIF4B, TACSTD2, SQSTM1, ARG2, SCN3A, HOXC6, SLC5A6, CNPY3, VEGFA, MAOA, ST6GALNAC4, SLC9A6, TCTN2, ZNF217, TWIST1, PSMB7, ANXA1, MID1IP1, STK38L, C2CD2,
CD55, EHD2, EEF1A2, GALNT2, CYP51A1, TENM1, COMP, NECTIN3, PLEKHA5, MYOF, SSX1, KCNS3, SEC62, CASP10, LRP8, PLXND1, METRN, RRS1, SOX13, ZNF804A, SLC7A5, TRPV2, PGAP3, DDAH1, INSR,
MYO6, LRP12, P4HB, MEF2C, NPEPPS, PLAAT3, ALCAM, ARL4A, MAP2K2, ADORA2B, ADRB2, PRAME, GAL, ACTB, P3H2, SSBP3, TNC, MAN2A1, USP11, GLO1, KDM5D, TPSAB1, F13A1, SLC7A11, CDK5RAP2,
FCER1G, TM9SF3, DYNC1I1, TYROBP, DCLK1, HLA-C, AGTPBP1, AACS, ZNF140, COL18A1, PSMD5, XPOT, HLA-B, TAOK3, DRC9, SLC25A14, DHCR24, DAPK1, ZNF395, ASS1, CTH, FBP1, GPC4, UST, GRB7,
SERINC5, PRKCA, SERPINB4, SCD, PLAC8, HOMER2, ACTC1, MLPH, PCSK1, ENAH, CXCL5, PPM1B, STK26, HNRNPU, MTCL1, ITGA3
